LJP009 MCF7 24H-regorafenib-10
Homo sapiens, Enrichr library LINCS L1000 Chem Pert

Set type: genes differentially expressed after treatment with a drug or compound
Resource: https://clue.io/

Up-regulated or higher (113):
ACKR3, OPTN, LOC100505650, EPRS1, DDIT4, JAG1, PNMA1, VDAC1, PECAM1, F12, RHOQ, MICAL1, CARS1, STC2, MMP7, CD24, ABAT, HLTF, TRIM33, PAPSS1, IL6R, IFI6, GFPT1, RAB29, LOC399491,
PPIC, SLC7A1, SLC67A1, NFIL3, MYO6, TRAF5, TRIM37, CCDC92, F2RL1, MARS1, BCAS3, TM4SF1, ZNF83, DDB2, SNHG32, ID1, WSB1, IFRD1, CHAC1, PSAT1, MX2, TRIM2, SOX4, KLF4, TSC22D3,
MTHFD2, LTBP3, NINL, AQP3, FXYD2, NT5E, PRR7, AMDHD2, GDF15, EIF4EBP1, DMAC2L, WARS1, VAT1, LCN2, BHLHE40, HMOX1, NFKBIA, ENO2, PCSK1N, KYNU, RPL39L, GAA, VPS13C, PHYH, HACD1,
TPP1, XPOT, IDH1, CDK5RAP3, APPBP2, S100A10, CBS, GADD45A, PCK2, SARS1, CCNG2, SHMT2, PRSS8, ARHGAP12, N4BP2L2, ABCG1, CD55, FKBP11, SRGN, IER5, APOLD1, ATF4, CDKN1A, SLC2A3, UPF3A,
HTATIP2, SLC3A2, ANXA4, GARS1, TTC3, ARHGEF2, DBN1, PLSCR3, ASNS, PHGDH, CCNB1IP1, SLC7A11, AKR1C3

Down-regulated or lower (98):
- ABCF3 (ATP binding cassette subfamily F member 3)
- ADI1 (acireductone dioxygenase 1)
- ARHGDIA (Rho GDP dissociation inhibitor alpha)
- ARHGDIB (Rho GDP dissociation inhibitor beta)
- ASF1B (anti-silencing function 1B histone chaperone)
- ATAD2 (ATPase family AAA domain containing 2)
- AUTS2 (activator of transcription and developmental regulator AUTS2)
- BANF1 (barrier to autointegration nuclear assembly factor 1)
- BIRC5 (baculoviral IAP repeat containing 5)
- BRCA1 (BRCA1 DNA repair associated)
- C3 (complement C3)
- CALM3 (calmodulin 3)
- CALR (calreticulin)
- CCDC86 (coiled-coil domain containing 86)
- CCNE2 (cyclin E2)
- CDC20 (cell division cycle 20)
- CDC45 (cell division cycle 45)
- CDC6 (cell division cycle 6)
- CDK1 (cyclin dependent kinase 1)
- CSRP2 (cysteine and glycine rich protein 2)
- DHCR24 (24-dehydrocholesterol reductase)
- DHRS2 (dehydrogenase/reductase 2)
- DLK1 (delta like non-canonical Notch ligand 1)
- DNAJA1 (DnaJ heat shock protein family (Hsp40) member A1)
- DSCC1 (DNA replication and sister chromatid cohesion 1)
- DTL (denticleless E3 ubiquitin protein ligase adapter)
- DUT (deoxyuridine triphosphatase)
- EFHD1 (EF-hand domain family member D1)
- EIF1AX (eukaryotic translation initiation factor 1A X-linked)
- EIF4G1 (eukaryotic translation initiation factor 4 gamma 1)
- FASN (fatty acid synthase)
- FEN1 (flap structure-specific endonuclease 1)
- FGF1 (fibroblast growth factor 1)
- GABRE (gamma-aminobutyric acid type A receptor subunit epsilon)
- GALNT3 (polypeptide N-acetylgalactosaminyltransferase 3)
- GINS1 (GINS complex subunit 1)
- GINS2 (GINS complex subunit 2)
- GPX3 (glutathione peroxidase 3)
- GRWD1 (glutamate rich WD repeat containing 1)
- H2AX (H2A.X variant histone)
- H4C3 (H4 clustered histone 3)
- HSPA1A (heat shock protein family A (Hsp70) member 1A)
- HSPA2 (heat shock protein family A (Hsp70) member 2)
- HSPA8 (heat shock protein family A (Hsp70) member 8)
- ILF3 (interleukin enhancer binding factor 3)
- IRS2 (insulin receptor substrate 2)
- LDHB (lactate dehydrogenase B)
- LIG1 (DNA ligase 1)
- MCM5 (minichromosome maintenance complex component 5)
- MELK (maternal embryonic leucine zipper kinase)
- MYBL1 (MYB proto-oncogene like 1)
- MYCBP (MYC binding protein)
- NAV3 (neuron navigator 3)
- NCAPH (non-SMC condensin I complex subunit H)
- NOP56 (NOP56 ribonucleoprotein)
- NR2F2 (nuclear receptor subfamily 2 group F member 2)
- NUSAP1 (nucleolar and spindle associated protein 1)
- OPN3 (opsin 3)
- PCNA (proliferating cell nuclear antigen)
- PDLIM1 (PDZ and LIM domain 1)
- PEA15 (proliferation and apoptosis adaptor protein 15)
- PLEKHJ1 (pleckstrin homology domain containing J1)
- POLE2 (DNA polymerase epsilon 2, accessory subunit)
- PSMA2 (proteasome 20S subunit alpha 2)
- PSMD12 (proteasome 26S subunit, non-ATPase 12)
- PSME3 (proteasome activator subunit 3)
- PTHLH (parathyroid hormone like hormone)
- RAB5C (RAB5C, member RAS oncogene family)
- RAPGEF5 (Rap guanine nucleotide exchange factor 5)
- RFC2 (replication factor C subunit 2)
- RFC5 (replication factor C subunit 5)
- RGS4 (regulator of G protein signaling 4)
- RPL37A (ribosomal protein L37a)
- RPS4Y1 (ribosomal protein S4 Y-linked 1)
- RRM2 (ribonucleotide reductase regulatory subunit M2)
- SERHL2 (serine hydrolase like 2)
- SKP1 (S-phase kinase associated protein 1)
- SKP2 (S-phase kinase associated protein 2)
- SNRNP25 (small nuclear ribonucleoprotein U11/U12 subunit 25)
- SNRPB (small nuclear ribonucleoprotein polypeptides B and B1)
- SNRPD1 (small nuclear ribonucleoprotein D1 polypeptide)
- SPARCL1 (SPARC like 1)
- SRSF2 (serine and arginine rich splicing factor 2)
- STMN1 (stathmin 1)
- TAGLN2 (transgelin 2)
- TARDBP (TAR DNA binding protein)
- TCTN1 (tectonic family member 1)
- THBS1 (thrombospondin 1)
- TIMP3 (TIMP metallopeptidase inhibitor 3)
- TK1 (thymidine kinase 1)
- TNFSF10 (TNF superfamily member 10)
- TPD52L1 (TPD52 like 1)
- TRIB2 (tribbles pseudokinase 2)
- TRIP13 (thyroid hormone receptor interactor 13)
- TSPAN13 (tetraspanin 13)
- TUBB4B (tubulin beta 4B class IVb)
- USP1 (ubiquitin specific peptidase 1)
- ZWINT (ZW10 interacting kinetochore protein)
